Perturbed factor: HINFP (DataSet_02_36)
Species: Homo sapiens
Database: KnockTF
Method: differential expression after knockdown or knockout of a transcription factor or cofactor; direction is not given

Most changed genes, in the source's order (500):
ZNF114 SDK1 SULF2 A2ML1 TMEM132A OR4N3P LIN7A EPS8 PRDM16 TMEM108 MTUS2 GSTM5 CIMIP5 PLPP3 GFPT2 PTPRD KRT78 ACTG2 OLFML1 LGI1 DLGAP2 PPARGC1A SNTG1 SEMA3C RYR2
VSX2 PPP1R1C SFTPA2 RPL31P11 GRM2 ZNF385D PLD5 PDGFRB STARD13 TFEC DNAH2 PROM1 PRDM9 ALOX15 SLC12A3 HOXA7 IRF4 ANG BMP4 OLFML2B SPAG11A ARHGAP20 CACHD1 TDRD10 HDX
RNF175 KRT42P PIGR SHROOM4 SULF1 VXN NIPAL4 LAD1 SLC6A7 NID2 CSMD2 DMGDH NR1H4 CIMIP2A IGDCC3 CLIC6 MS4A10 DNAJB8 CD300E DUOXA1 FAT3 TLL2 LINC02908 MYO5C CTLA4
KLK11 ARMS2 RASD2 ATP1A4 ESYT3 KIRREL1 FAM50B CRIM1 COL16A1 ABHD12B DENND2D TMPRSS12 FRMD4B TAFA5 SCHIP1 GOLGA6A PROC IL1RN ZNF648 RIMBP2 OR2B11 ABCA1 OR10H5 LOC285593 RSPH10B
SLC26A9 GBP4 FAM180A NCF1B DNAH7 ALOXE3 ACSM5 MAPK10 NID1 PCDHGC4 PRSS42P AANAT SYT6 OTOF ABLIM2 SLITRK1 POU2AF1 TAS1R2 SCN7A LRRN1 CD79B HYAL4 CHRM2 OXER1 SLC22A8
SIRPB1 TTC22 C7 GBX1 PDE10A WNT9B TBX10 SLIT3 RUFY4 GOLGA6L6 FAS CTNNA2 PRR5L ACP7 TECTA MYCT1 UNC80 PTPRK AIRE RD3 KIAA1755 SLC12A1 DLEC1 VWA5B1 ETV3L
ATP5MGL MMRN1 IGFBP3 ADAM12 NOX5 RAPGEF4 SPSB4 CXCL12 SLC47A2 C8orf74 SLC7A14 OR1M1 GRIK3 FHOD3 PSG9 KCNQ2 SLC46A2 STAMBPL1 CAGE1 COL4A1 GJB5 ZNF469 LOC100289650 PIK3R5 ANKS1B
BNC2 TRPM3 CDH13 MS4A2 IL13 ZNF682 BRDT DZIP1L IL21R ASXL3 TMEM63C DRGX A2M SLC22A12 LDLRAD1 RTL9 CNGA3 EFNA5 KLHL30 ANGPTL7 CSRNP3 PSG7 LOC100130950 IL12A CD6
FABP6 ESRP1 FERMT1 ASB15 CNTNAP4 CIMAP1A IGLL5 XKR5 CCL25 DUSP26 EGFR LRGUK SLC45A1 MUC6 CHGA GRM7 MSR1 TSPAN1 NLRC5 KCNJ10 ST3GAL6 ENTREP2 CHRNA1 XIRP1 KRT6B
CEACAM22P OR52B2 GBP3 TCP10L2 KCNK4 MSGN1 SGMS2 PLA2G2A VSNL1 LMOD3 TUB PCDHGA12 KRTAP5-2 TM4SF5 FGF18 PODN KCNQ1 CTTNBP2 TGM5 PTGFR CHRNA6 HKDC1 C8orf34 ARHGEF37 ZBTB7C
KRT77 PRTN3 RPSAP52 DIO2 KCNIP3 LOC283332 ADARB2 PAQR5 BPESC1 COL2A1 PRSS35 FRZB TGFBR2 FHIP1A GPR34 DKK3 CYP1B1 GRAMD1C CCDC190 STYXL2 DYDC2 HOXA3 CDH18 CXCR1 OGN
CPN1 MYO1B NKD1 ST6GAL2 GADL1 GPR149 FAM187B LIAT1 LINC02249 FRMD1 CMTM2 ITPK1-AS1 GPR87 MUC13 TSPAN12 EPB41L3 SALL1 C4BPA MEST KCNJ18 SLC5A11 IFITM5 FBLN1 ACSS3 RIPOR2
LILRB1 NTN4 NUAK1 SLC5A1 DDX25 C1orf21 FMO6P CHST5 TMEFF2 HS3ST6 XIRP2 ACOT1 DPYD PSMB11 KRT7 ADAM33 MYOG SEC14L4 SMCR5 GBX2 OR10P1 ZMYND12 B3GALNT1 OR1F1 HS3ST2
IGSF9B MPP4 CPNE6 TGM3 GASK1A SLC45A2 MYT1L SULT1C5P GH1 CIROZ IL12RB1 GPR141 LMO3 CD177 DNAH9 ESPNL LRRIQ1 APOBEC3H C1QC GPR148 FCN3 CTSE ARHGAP31 KIF26A CD5
PPARG SCN1A IL31RA WDR72 LPAR3 ITLN1 ADIPOQ ADRA2B ABCB11 SPMIP5 LOC100133920 SCUBE2 PLEKHN1 FOXN4 HOXA11 TSPAN11 PDE3A SCN4B CIDEC GATA4 ADAMTS16 SAMD14 MX2 FXYD3 INA
GRIP1 PGLYRP3 ENPP6 S100A7A SPACA3 KRTAP10-12 TBC1D3C SEZ6L CPE LPO TRIM31 CLDN14 SPEM2 GLT6D1 SGK2 TMEM132C OR2T2 SEMA5B IRF8 AGT TPPP3 SLC1A7 CAVIN3 B4GALT6 MATN4
ARHGAP32 TMEM132D PLEKHG4B ADAMTS5 GRHL3 CDS1 P2RY14 SLITRK6 COL13A1 LGALS17A LOC283038 DKKL1 CALB2 UBL4B FMO3 GTSF1L C1orf115 TMPRSS2 TSSK2 JPH2 DNAI3 DPP6 EBF1 LAMC2 SIGLEC11
KRTAP17-1 SCNN1B PKP1 GALNT3 IGFBP2 PROX2 PXDN HTR3A ALCAM GJD4 DDI2 LOC100288748 SALL4 ATP8B1 NHERF4 C9orf43 C7orf33 NPSR1 LRRTM1 FUT3 SLC47A1 GPX1 S1PR4 OR2M5 RHOD
GALNTL5 SGCE GARIN3 LRFN2 GNG3 CACNG3 DLX6 MYO16 TOX3 TMEM59L PHOX2B CPXM2 XG HRH4 SUSD4 GLT1D1 PLA2G4D TNFRSF10D AMZ1 C5orf47 SEPTIN10 LCTL IL1RAPL2 RYR3 CCL27
SLC6A10P LOC283194 PCDHA3 LINC02393 ELF5 DYDC1 SLC15A3 TMEM270 PCBP3 TIMP4 TMEM151A TSPAN18 CLEC4E FOXL1 TMEM105 GFAP HAP1 ULK2 BANK1 CD8A ADAM18 FLI1 KIF5C CALCR MBNL3
